Organism: Homo sapiens
Source: Harmonizome dataset LINCS L1000 CMAP CRISPR Knockout Consensus Signatures
Set type: gene perturbation
Association: gene-gene associations by differential expression of gene A following perturbation of gene B
Measurement: gene expression by L1000 assay

Increased expression (249):
CDCA4, SRC, CHEK2, NFATC3, SIRT3, NTS, PPBP, NRGN, HPGD, POLE2, GLO1, PTGS2, SELENOP, DLGAP5, RCN2, SPINK5, SKIC8, SLC16A1, DCK, CCNA2, BIRC5, ASF1A, OIP5, NUDT21, IMPA2,
RPA3, DSP, RNASEH2A, NUSAP1, HS3ST1, PGAM1, BEX1, SERPINB9, CDH3, SFTPA2, AURKB, DIRAS3, OLFM1, ASF1B, NHERF1, AK4, ARID4A, LIG1, ACAT2, RPS5, HBB, DHCR7, RHOA, SDHAF3, LYZ,
LTBP1, FBXO5, GPC3, CRABP2, NXT1, GSTO1, RAB25, PEX2, TMEM38B, S100A7, CCKBR, FGFR3, SNRPB, BANK1, IFITM1, ENO1, ID4, CCK, PF4, CDKN3, GJA1, SPINT2, HAS2, NEIL3, DNAJA3,
PSAT1, GINS1, NDUFB6, KIF20A, STAT3, MAP2K6, MAGT1, DKK1, CA2, PSPH, BTG3, ZDHHC6, BRCA1, HS2ST1, HADHA, ARL3, PAFAH1B3, SIVA1, MSMO1, ATP5F1C, NLRP2, AQP4, MAD2L1, PEG3, LTF,
ALDH5A1, MRPL17, SFTPC, SPC25, COL1A2, SKP1, PRKRA, KIF11, GUCY2C, GEMIN2, TMEM14A, NPR3, GATM, TAF9B, TMEM14B, WIF1, HAPLN1, CD48, ATG5, WNT5A, DHRS3, MYBL1, PAICS, CDK1, S100A2,
ENPP2, PSMB3, CAMK2N1, CDCA3, RAB4A, ALPL, AKAP7, LSM2, AIMP1, ADAT1, HAL, MBIP, ITGB3BP, ADH5, COPS4, VRK1, RUVBL1, YEATS4, GALNT12, PSRC1, TLK1, KRT5, CST7, INSIG1, LANCL1,
TMPO, TMEM168, CYP11A1, CTNNAL1, CRLF1, CST6, C1orf174, SLC47A1, STMN1, DTYMK, KIF15, GINS2, SERPINA1, UQCRC2, TPX2, DMD, SET, HMMR, PSIP1, B3GNT1, NDN, SLC2A4RG, RMI1, APOA1, CDC42,
PSMD10, SEPHS1, ASH2L, TFDP1, HDAC3, CSTA, CAPRIN1, SNRNP25, DCXR, RBM3, OLFML3, RBBP4, SNRPG, C8orf33, IFT52, RBBP7, DYNLT1, CD1C, IFITM2, CDH1, C11orf58, SRSF7, KCNK2, GCA, SKAP2,
MACROH2A2, EMX2, TIA1, MED28, HELLS, DBF4, EIF3K, BUB1, DLK1, TXNDC9, LMNB1, EPHX3, UBE2E3, MDFIC, GLTP, COMMD10, SUB1, ARHGAP19, EAPP, PAPSS1, CYB5B, PPID, CRYZ, SRSF1, VBP1,
MAT2B, PTCH1, PRKD3, GZMB, ABI2, NDP, PITX1, HILPDA, GPR37, ALDH1A2, LAGE3, FAM162A, TMA16, GET3, PPP1CB, NQO2, PGC, MRS2, SRP9, PIMREG, IFRD2, ARL6IP1, ACSL5, HSDL2

Decreased expression (249):
PLK2, CDKN1A, H2BC12, NRCAM, HSPA1A, IRS2, CRYAB, ASPN, RGS5, RND3, PLAAT3, AZGP1, BASP1, IFI27, H2BC5, GADD45A, MX1, WDR7, ARHGAP29, SAMD4A, AKAP12, ASS1, ACSL1, DCN, ADAMTS1,
SSBP2, DIPK1A, SFRP4, APOD, GALNT7, GREM1, MFAP5, RBPMS, COL9A2, CCN2, SPRED2, MVP, CFB, SLC12A2, HMOX1, ZFPM2, CXCL1, TNFAIP3, MGLL, TM4SF1, CXCL2, ADGRF5, RTN2, NEAT1, GNG11,
IFI6, PLA2G2A, SPOCK1, EFNA1, SGK1, WASHC4, PXDC1, STC1, DEPP1, REG1A, AMOTL2, LCN2, WASL, NID2, FABP4, ALDH7A1, PHLDA2, FHL2, RFTN1, DYNLL1, GPRC5A, KRT7, BTG2, IFI44L, LIPG,
BIK, GOLGA8A, MICAL1, HSPB8, TPCN1, DST, PDGFRL, ZBTB16, ISG15, PMP22, MAF, DPYSL2, TUFT1, NAV2, ECM1, IRF7, H1-2, PLN, AKAP8, TFF1, IRF9, ENTPD4, SMPDL3A, KLHL24, TRIM22,
PRSS23, MTCL1, TNFRSF21, OSBPL10, MS4A6A, MT1X, MTUS1, OSBPL1A, CEL, FILIP1L, NEU1, RAPGEF2, PTK2B, INPP4B, MIR22HG, MAOA, CASP10, MYH11, SLC2A6, SLC38A1, TIMP4, TNFRSF10B, EPHA2, NOX4, PCDH9,
ZCCHC2, MYB, HECA, MS4A4A, APOLD1, TIPARP, SOD2, LY96, BAZ2B, PAN2, KLF4, TBC1D8, IGF1, MAN1C1, KDR, FOSB, ARMCX1, GPNMB, KIAA0930, SASH1, ADGRL4, NUAK1, HSPA6, CXCL9, GAREM1,
ACTG2, IRS1, IPO13, CD163, GEM, IGF2R, UCP2, PROCR, DDAH1, MAP7, TXLNA, ARHGEF7, CXCL8, PICALM, ATF3, CELF2, COL14A1, SQSTM1, IFFO1, KCNAB1, ASAP2, PTGER4, AOX1, NARS1, TCIM,
C1QB, SCN3A, PIEZO1, ZBED2, RIN2, ZNF91, CAVIN3, GSDME, LIMCH1, ARHGEF2, THBS2, RABEP2, SRPX, UBE2L6, CSRP2, ALDH1A1, CDH5, SDCBP, CTSD, CTSK, SUSD6, NID1, PRUNE2, PLXDC1, HTRA1,
ZC3H12A, MCOLN1, CILP, DOCK4, CARD10, HLA-DQA1, VPS4B, TMPRSS4, TSPAN4, FGF13, CDC34, GPX3, TAGLN, TM9SF3, CD55, LUM, ABCA1, OAS2, TACC2, NT5E, PLXNB2, DNAJC6, TGFBI, STK26, MAB21L1,
PEG10, CDV3, TRIB1, TMEM131L, DNAJB2, DMXL2, IL32, ZFP36, LIMK2, RPS4Y1, ZSWIM8, MID1, SLC35D1, ADAM9, CCL20, AGAP1, S100A11, PDE4DIP, RPS6KA2, DNAJC12, NNMT, TFPI2, LRP4, MYC

Set: MYLK4
myosin light chain kinase family, member 4.  (NCBI Entrez Gene Database, 340156)
Link: https://ncbi.nlm.nih.gov/gene/340156
